Experiment: WT1 KO MOUSE GSE15325 CREEDSID GENE 2156 DOWN
Species: Mus musculus (genes given as human orthologs)
Database: ChEA3 benchmark signatures
Content: genes that go down after a single transcription factor is knocked out, knocked down or overexpressed (GEO study)

Genes (169):
ABCB6, ACOT2, ADH7, ALAD, ALDH16A1, ALDH18A1, ALDH1L2, ALDH9A1, AMDHD2, APOBR, AQP5, ARF5, ARHGAP20, ARHGEF2, ARL6, ARMC10, ARTN, ASNS, ATF5, B9D1, BCAT1, C1QTNF6, CAMK2N2, CAV3, CCDC107,
CCN5, CD200, CDO1, CDSN, CEBPB, CHAC1, CHCHD6, CLMP, CLYBL, COQ8B, CRABP1, CRIP1, CRLS1, CRYZ, CTH, CYB561D2, CYB5R1, CYP7B1, DDIT3, DDIT4, DDX3Y, DECR2, DIPK1B, DYNC2I2, ECHDC2,
EDNRB, EFNA1, FAM229B, FBXL2, FBXO2, FUOM, GADD45A, GALK1, GALNT9, GAMT, GDF15, GEM, GGA2, GGACT, GLA, GPHRB, GPT2, GPX7, GSR, GSTT1, HERPUD1, HINT2, IFIT1, IFIT3, IFITM1,
IFT27, IFT70B, IL1RN, IRF9, IRX5, ISOC1, JDP2, KRTCAP2, LMO1, LRRC75B, LSP1, LUM, LYPLAL1, MAP2K6, MARS1, MAZ, MEST, MICAL1, MND1, MNDA, MPND, MSX1, MTCH1, MTHFD2, MVD,
MYO7A, NAPRT, NDRG1, NNMT, NT5DC2, OCEL1, OLFML3, OMD, PALM, PANX1, PAOX, PARD6A, PCK2, PCSK9, PHF10, PHGDH, PHYH, PHYHD1, PLA2G2E, PLAAT3, PSAT1, PSPH, PTH1R, PTPA, PYCR1,
PYURF, RAB38, RAB39B, RBP1, RGS10, RPL39L, SARS1, SCAND1, SESN2, SFRP2, SFXN4, SHF, SHMT2, SLC1A4, SLC27A3, SLC6A9, SLC7A11, SLC7A3, SLC7A5, SNTA1, SORCS2, SORD, SPG21, STEAP3, SYT13,
TAF6L, TENT5A, TIGD2, TLR2, TMEM121, TMEM26, TRIB3, TSPAN11, TSPYL4, TST, TUBB3, TWF2, UAP1L1, VAT1, VLDLR, WDSUB1, XYLB, YARS1, YIF1B
